Organism: Mus musculus (genes given as human orthologs)
Source: Harmonizome dataset RummaGEO Drug Perturbation Signatures
Set type: drug perturbation
Association: gene-drug perturbation associations by differential expression of gene following drug perturbation
Measurement: gene expression by RNA-seq

Increased expression (53):
- AASDH (aminoadipate-semialdehyde dehydrogenase)
- BEND5 (BEN domain containing 5)
- BNC2 (basonuclin zinc finger protein 2)
- C16orf86 (chromosome 16 open reading frame 86)
- CCDC134 (coiled-coil domain containing 134)
- CCDC196 (coiled-coil domain containing 196)
- CCNL2 (cyclin L2)
- CGN (cingulin)
- CNTRL (centriolin)
- COL15A1 (collagen type XV alpha 1 chain)
- CSRNP3 (cysteine and serine rich nuclear protein 3)
- DLG5 (discs large MAGUK scaffold protein 5)
- EXOSC10 (exosome component 10)
- GADL1 (GAD like acidic amino acid decarboxylase 1)
- GRID1 (glutamate ionotropic receptor delta type subunit 1)
- H3C13 (H3 clustered histone 13)
- JOSD2 (Josephin domain containing 2)
- KATNAL2 (katanin catalytic subunit A1 like 2)
- METTL16 (methyltransferase 16, RNA N6-adenosine)
- MRPS27 (mitochondrial ribosomal protein S27)
- MXD3 (MAX dimerization protein 3)
- NAT10 (N-acetyltransferase 10)
- NT5E (5'-nucleotidase ecto)
- PARP2 (poly(ADP-ribose) polymerase 2)
- PATL2 (PAT1 homolog 2)
- PDLIM1 (PDZ and LIM domain 1)
- PDZD11 (PDZ domain containing 11)
- PICK1 (protein interacting with PRKCA 1)
- PNMA2 (PNMA family member 2)
- RGL2 (ral guanine nucleotide dissociation stimulator like 2)
- RPRD1A (regulation of nuclear pre-mRNA domain containing 1A)
- RSRP1 (arginine and serine rich protein 1)
- SAMD15 (sterile alpha motif domain containing 15)
- SEMA4F (ssemaphorin 4F)
- SHD (Src homology 2 domain containing transforming protein D)
- SMIM41 (small integral membrane protein 41)
- SPAG16 (sperm associated antigen 16)
- SPNS2 (SPNS lysolipid transporter 2, sphingosine-1-phosphate)
- TAF9 (TATA-box binding protein associated factor 9)
- TCF23 (transcription factor 23)
- THOP1 (thimet oligopeptidase 1)
- TIMP4 (TIMP metallopeptidase inhibitor 4)
- TLCD2 (TLC domain containing 2)
- TMEM69 (transmembrane protein 69)
- TRAF7 (TNF receptor associated factor 7)
- TRAFD1 (TRAF-type zinc finger domain containing 1)
- TRUB2 (TruB pseudouridine synthase family member 2)
- TTC5 (tetratricopeptide repeat domain 5)
- TUBGCP5 (tubulin gamma complex component 5)
- UNK (unk zinc finger)
- WDR47 (WD repeat domain 47)
- ZNF382 (zinc finger protein 382)
- ZNF513 (zinc finger protein 513)

Decreased expression (40):
- ALKBH8 (alkB homolog 8, tRNA methyltransferase)
- ARHGDIA (Rho GDP dissociation inhibitor alpha)
- BDH1 (3-hydroxybutyrate dehydrogenase 1)
- BTBD6 (BTB domain containing 6)
- CALN1 (calneuron 1)
- CAMK4 (calcium/calmodulin dependent protein kinase IV)
- CDC25A (cell division cycle 25A)
- CFAP119 (cilia and flagella associated protein 119)
- CLU (clusterin)
- COQ8B (coenzyme Q8B)
- DNAJB1 (DnaJ heat shock protein family (Hsp40) member B1)
- EFR3A (EFR3 homolog A)
- EIF5 (eukaryotic translation initiation factor 5)
- F12 (coagulation factor XII)
- FETUB (fetuin B)
- FGFR2 (fibroblast growth factor receptor 2)
- GJB6 (gap junction protein beta 6)
- GLMP (glycosylated lysosomal membrane protein)
- GPR26 (G protein-coupled receptor 26)
- HACL2 (2-hydroxyacyl-CoA lyase 2)
- IZUMO1 (izumo sperm-oocyte fusion 1)
- KCNT1 (potassium sodium-activated channel subfamily T member 1)
- KMT5A (lysine methyltransferase 5A)
- LCAT (lecithin-cholesterol acyltransferase)
- MORF4L1 (mortality factor 4 like 1)
- NAPA (NSF attachment protein alpha)
- OXA1L (OXA1L mitochondrial inner membrane insertase)
- PBX1 (PBX homeobox 1)
- PDGFRL (platelet derived growth factor receptor like)
- PIR (pirin)
- PRCD (photoreceptor disc component)
- PRKCE (protein kinase C epsilon)
- RTBDN (retbindin)
- RYK (receptor like tyrosine kinase)
- SLC26A4 (solute carrier family 26 member 4)
- SLC35H1 (solute carrier family 35 member H1)
- SLC46A1 (solute carrier family 46 member 1)
- SLC6A2 (solute carrier family 6 member 2)
- VTN (vitronectin)
- WDR45 (WD repeat domain 45)

Set: GSE169155_1_v_7_acetaminophen_mouse
wildtype id saline strain c57bl/6 sex male intraperitoneal injection liver group chronic vs alkbh8def id saline strain c57bl/6 sex male intraperitoneal injection liver group acute (RummaGEO, )
Study: GSE169155
Link: https://rummageo.com/term-search?q=GSE169155
